CFTR knockdown 96h HEPG2
Homo sapiens, Enrichr library L1000 Kinase and GPCR Perturbations

Set type: genes differentially expressed after knockdown, knockout, mutation or overexpression of the named gene
Resource: https://clue.io/

Up-regulated or higher (300):
AADAC, ABCB11, ABCD1, ACR, ACTA2, ACTMAP, ADRA2C, AGAP2, AIP, ALAD, APOE, ARMCX4, ARSD, ASIC3, ATP6V1A, ATP6V1C1, ATP6V1D, ATXN10, ATXN2, BAZ1B, BBS9, BCS1L, BLK, C10orf95, CARD9,
CCDC70, CCIN, CCT6B, CCZ1B, CDC40, CEACAM4, CEMP1, CEND1, CERNA1, CFAP410, CIITA, CLCN2, CLK3, CMC4, CNPY4, CNTRL, COPS8, CPSF4, CPT1A, CRYGC, CUL4A, CYB561, DBH, DCAF6, DCUN1D2,
DELEC1, DFFB, DHRS12, DLX5, DOCK3, DRD1, DTNA, DTNB, DYNC1I2, EFNB1, EIF2AK2, EIF4A2, ELOVL5, EMX1, EPPK1, ERF, ETV6, EVI5, EVX1, EXTL1, FABP1, FAM90A1, FBXL4, FBXL6, FBXL8,
FCN2, FLAD1, FOXD3, FSCN2, FUT4, FXYD7, GABRR1, GALNT8, GCKR, GDF15, GFRA3, GGT1, GGTLC2, GNAI1, GP1BB, GPR157, GPR162, GPR173, GPT, GRHPR, GRIA1, GRK1, H1-1, H2AC4, H3C2,
H4C2, HCRTR1, HES2, HIPK2, HLA-DMA, HOXD1, HS2ST1, IBA57, IFNA2, IFNA8, IL16, IL3RA, INPP4A, IQSEC3, KCNQ4, KDM4C, KLF3, KLHL4, LAMP2, LDHAL6B, LEPR, LILRA1, LOC100130354, LOC100131510, LOC100131532,
LOC100507619, LOC339290, LOC79999, LRAT, LTA, LTB4R2, LYRM2, MAP3K13, MAP4K3, MAPK4, MAST3, MED14, MED28, MGAT3, MGC4859, MICAL2, MIR600HG, MIR622, MMUT, MPL, MRPL16, MRPL39, MRPL44, MSH4, MTX2,
MYL7, MYT1L, N4BP1, NACC2, NBR2, NCAN, NEFM, NEK1, NFKBIL1, NGLY1, NIF3L1, NLGN4Y, NME8, NOP16, NRXN3, NTRK2, NUDT3, ONECUT2, OR2W1, OR3A2, OR7E19P, OR7E87P, OSBP, OTOF, PAPOLB,
PARP3, PARPBP, PATZ1, PCNP, PDCD6, PDE6B, PEX16, PFKFB2, PHOX2A, PIDD1, PIGL, PIP5K1A, PISD, PLAC4, POLR2J4, POR, POU4F2, PPAN, PPIL6, PPP6C, PREPL, PSG3, PSG6, PTGS2, PTH1R,
PTK6, PTK7, PTPRH, PTTG2, RAB11FIP2, RACK1, RAD50, RAPSN, RBP3, RIDA, RNF122, RNF41, RPL6, RPP14, SARDH, SCN1A, SEMA7A, SENP3, SFRP5, SHH, SIKE1, SIRT5, SLC1A6, SLC66A1, SLC6A5,
SLC7A4, SMG7-AS1, SNCA, SNHG20, SNTB2, SNX29, SOD2, SOS1, SPATA1, SPICE1, SRI, ST8SIA5, STEEP1, STIM1, STX2, SUCLG2, SUPT7L, TAF1, TAS2R3, TBX2, TCP11L1, TEF, TESPA1, TEX12, THPO,
TK2, TMEM248, TMEM254, TNFSF11, TNFSF15, TNP2, TNXB, TOR3A, TRIM52, TRMT1L, TRPM1, TSHZ2, TUBGCP4, TULP1, TXLNG, TXNDC15, UBXN4, UGDH, UGGT2, UGT2B4, ULK4, USP9X, UTP25, VAX2, VCAM1,
VCPIP1, VDAC1, WDR19, WNT11, WT1-AS, WTAP, XIAP, YBX2, ZBTB6, ZFP30, ZMYM6, ZNF140, ZNF208, ZNF274, ZNF281, ZNF407, ZNF460, ZNF484, ZNF493, ZNF550, ZNF613, ZNF749, ZNF771, ZNF813, ZNF814

Down-regulated or lower (300):
ABHD17A ACKR5 ADAM2 AGER AGTR2 ANKS1B APBA1 APEH ARFGAP1 ARHGAP1 ARHGEF5 ARR3 ARSB ATAT1 ATF7 ATG13 ATG4B ATP2B4 BAG6 BAIAP2L2 BBS7 BIRC5 BORCS8 C13ORF41 CA14
CAPZB CARHSP1 CASR CCDC7 CCDC82 CCND1 CD1A CD2BP2 CD300A CD46 CDC14A CDC25A CEACAM3 CENPA CENPO CFAP70 CISD1 CLSTN2 CNOT2 COX8A CPSF1 CRCT1 CSN2 CSNK1E CSTF1
CTDP1 CTSD CX3CL1 CYB561D2 CYLC1 DCTD DGKE DLGAP1 DNAJA4 DNAJB12 DNAJC11 DOCK6 DRC4 DRD3 DTX2P1-UPK3BP1-PMS2P11 DTYMK DYRK1A EDC4 EIF2B4 EIF4A1 ELOVL1 ENOSF1 EPCAM EPHB2 ERC2-IT1
EXOC2 EXOSC10 EXOSC2 FAAP100 FAF1 FAM184A FASTK FBXW4P1 FKBP6 FKBP8 FOXRED2 FPR2 FURIN FXYD5 GABRR2 GFRA1 GJB3 GJC2 GLRX3 GPATCH3 GPD1 GPN1 GPR31 GTF2E2 HAP1
HCFC1 HCG4 HELZ HEMK1 HERC4 HERC6 HGH1 HIC1 HIGD1B HINFP HIP1R HMGXB3 HNRNPM HPSE2 HRC HSPBP1 HUS1 IFNA17 IGHV5-78 IKBKG IL10RB IL1RN IL5RA IMPA2 IMPG2
INPP4B IP6K1 IRF3 IST1 JPT2 KAT8 KBTBD4 KCNJ14 KCTD9 KIR2DL2 KLF12 KLHL25 KPNA3 LCAT LGI2 LILRA2 LINC01565 LMAN1L LMAN2 LRP5 LY6G6E LYPLA2P1 MADCAM1 MAGEA5P MALL
MED8 MFHAS1 MGAT1 MICU1 MKI67 MORC1 MRPL48 MRPS18A MTMR12 MTMR8 MYBBP1A MYBPC3 NCAPG2 NDUFS7 NEDD8 NEU2 NKX2-2 NLE1 NOC4L NR2F1 NSD3 NSFL1C NT5DC2 NUBP2 NUDT7
NUP98 OCRL OR2B6 ORC5 P3H1 PACSIN2 PANK4 PANX1 PDE4D PDS5B PEAK1 PES1 PFN1 PGR PHF1 PHLDA2 PIP5K1C PITX1 PKP3 PLD2 PMF1 POF1B POLR3K POU6F1 PPARA
PPIB PPP1R13L PPP2R1A PPP2R2D PPP6R1 PRAMEF11 PSMB6 PSMD2 PTPN6 PXMP2 QSER1 QTGAL RAD51C RAN RBM19 RBM22 RCBTB1 RCE1 RECQL5 RHBDD3 RIF1 RNF24 RNF32 RPL37 RPN1
RPS12 RPS3 RPS4Y1 RRP8 RUNX2 SCFD1 SCNN1G SCTR SEC24C SEC61B SEMA4F SETBP1 SF3B1 SFT2D2 SFTPA2 SGCB SGSH SIRPB1 SKAP2 SLC13A4 SLC19A1 SLC1A5 SLC25A44 SLC30A5 SLC35H1
SLC4A7 SLC5A5 SLIT1 SMAD6 SMAGP SMARCD1 SOX15 SP2 SRF SRRM1 STK25 SYDE1 SZRD1 TAF4B TASL TBC1D5 TBX19 TBX4 TINAGL1 TJP1 TLL2 TLR6 TMEM50B TMF1 TMPO
TNFSF18 TNR TOMM40 TOX3 TRAV8-3 TRDMT1 TRGV5 TRIM48 UBE2O UFD1 URM1 USP5 UTP18 VIL1 VSIG10 VWA7 WAPL WDR77 WNT16 ZBP1 ZMIZ1 ZNF174 ZNF706 ZNF783 ZNF8
